# GSE213588 10 V 11 TRAMETINIB HUMAN

Organism: Homo sapiens
Source: Enrichr library RummaGEO DrugPerturbations 2025
Set type: genes differentially expressed after treatment with a drug or compound
Resource: https://rummageo.com/

Up-regulated or higher (1193):
AAMDC, ABAT, ABCB5, ABCC2, ABCC5, ABHD17B, ABHD4, ABHD6, ABI1, ABL1, ABLIM3, ABR, ABTB1, ACACB, ACAD10, ACADS, ACAN, ACD, ACOXL, ACTA2, ACTG2, ACTMAP, ACVR1C, ACVRL1, ADAMTS15,
ADAMTSL1, ADAMTSL4, ADCY5, ADGRA2, ADHFE1, ADM, ADSS1, AFF2, AFF3, AGL, AGO4, AHCYL2, AIF1L, AJUBA, ALDH1L2, ALDH2, ALDH3B1, ALDH6A1, ALPK1, AMFR, AMOTL2, ANGPTL7, ANK3, ANKRA2, ANKRD13A,
ANKRD44, ANKRD53, ANO2, ANTXR2, ANXA2, APBA1, APOBEC3D, APOBEC3F, APOD, AQP11, AREG, ARHGAP23, ARHGAP31, ARHGEF10L, ARHGEF17, ARHGEF3, ARHGEF6, ARID1B, ARID5B, ARLN, ARMCX1, ARMCX2, ARMCX3, ARMCX4, ARMCX6,
ARMH4, ARRDC3, ARRDC4, ARSD, ARSI, ASB11, ASPA, ATF3, ATG14, ATG2A, ATOSA, ATP1B2, ATP2B4, ATP6V0A1, ATP7A, ATP8B2, ATP8B3, ATP9A, ATXN7L1, AUH, AXIN2, B3GALT4, BACE1, BBC3, BBS1,
BBS2, BBS4, BBS5, BBS9, BCAM, BCAN, BCL11B, BCL2L11, BCLAF3, BCOR, BDH2, BEAN1, BEND5, BEX4, BFSP2, BHLHE41, BICRAL, BMF, BRD10, BSDC1, BTBD8, BTBD9, BTG1, BTK, C11orf71,
C14orf132, C14orf93, C16orf86, C17orf107, C17orf113, C19orf12, C1orf198, C1S, C3orf18, C4orf33, C6orf89, C9orf85, CA14, CABLES1, CACFD1, CALCOCO1, CAMK2A, CAPN1, CAPN2, CATSPERD, CBFA2T2, CBR4, CBX7, CBY1, CCDC149,
CCDC171, CCDC28A, CCDC3, CCDC80, CCDC85A, CCDC9B, CCL18, CCN3, CCN5, CCNDBP1, CCNG2, CD36, CD44, CD68, CDA, CDC42EP3, CDC42EP4, CDC42EP5, CDH15, CDH19, CDHR1, CDK15, CDKN1C, CEBPD, CECR2,
CELF2, CEMIP, CEND1, CERS4, CFAP61, CFAP65, CFH, CGNL1, CHADL, CHD3, CHD6, CHI3L2, CHRM1, CHSY3, CIRBP, CITED1, CLASP2, CLCNKB, CLIP3, CLTCL1, CLYBL, CMTM5, CNNM1, CNPPD1, CNPY4,
CNTN1, COBL, COL24A1, COL6A2, COLEC11, COQ8A, CORO2A, CPAMD8, CPQ, CPXM2, CRABP1, CRACD, CRAT, CRB1, CREB3L4, CREBRF, CRISPLD2, CRTAC1, CRYAB, CRYL1, CRYM, CSF1, CTDSP2, CTIF, CTNS,
CTSA, CTSF, CTSK, CTTNBP2, CUBN, CYB561A3, CYB5D2, CYP24A1, CYP27A1, CYP2R1, CYP2U1, CYP46A1, CYTH1, DACT3, DAPL1, DCAF5, DCLK2, DCT, DDR1, DDX17, DENND3, DENND5B, DEPP1, DHX58, DIP2C,
DIPK1C, DISP1, DKK3, DLX3, DMD, DMRTA1, DMXL1, DMXL2, DNAAF9, DNAI4, DNAJA4, DNAJB2, DNAJC1, DNAJC18, DNAJC4, DNAJC6, DNASE1L1, DNASE2, DOCK10, DOCK4, DOP1A, DOP1B, DPP4, DPYSL2, DSCAM,
DTX4, DUSP22, DUSP3, DYRK1B, ECEL1, EDNRB, EEIG1, EFEMP2, EFHC1, EFHD1, EFNA1, EFNB2, EGFL8, EGLN3, EHHADH, EIF4EBP3, ELF3, ELFN1, ELSPBP1, EML1, EMP1, ENTHD1, ENTREP1, EOMES, EPAS1,
EPHX1, EPHX2, EPOR, EPS15, EPS8, EPS8L2, ERCC5, ERMAP, ERO1B, ESRP1, EVA1B, EVC, EXOC6B, EXTL3, F8, FAHD2B, FAM110B, FAM120C, FAM13A, FAM149B1, FAM168A, FAM181B, FAM227B, FAM228B, FAM53B,
FAXDC2, FBLL1, FBLN2, FBN1, FBXL2, FBXL20, FBXO16, FBXO2, FBXO32, FBXO44, FBXO6, FCGRT, FGD6, FGFBP2, FGFR2, FGFR3, FGGY, FHIT, FIGNL2, FKBP11, FLRT1, FMNL2, FMO5, FN3K, FNDC11,
FNDC4, FNIP2, FOLR3, FOSL2, FOXF2, FOXN3, FOXO3, FOXO4, FRAT1, FRMD4B, FSTL1, FSTL3, FTH1, FZD9, GAA, GABARAPL1, GADD45B, GAL3ST3, GALM, GALNT18, GALNT3, GALNTL6, GARNL3, GAS6, GBP7,
GCNA, GDF9, GEMIN8, GIPR, GLB1, GLG1, GLI3, GLIPR2, GLMP, GLUL, GMPR2, GNAS, GOLGA2, GOLGB1, GPAT4, GPNMB, GPR146, GPR157, GPRASP1, GPRASP2, GPRC5B, GRAMD2B, GREB1, GRHPR, GRIK5,
GRK3, GRN, GSTA1, GSTA4, GSTK1, GSTM2, GSTZ1, GTF2IRD2B, H1-2, H2AC19, H2AC25, H2AC6, H2AJ, H2BC12, H2BC18, H2BC21, H2BC26, H2BC4, H2BC5, H3C7, H4C15, H6PD, HACL2, HAPLN3, HAS2,
HBP1, HCN2, HDAC11, HDAC5, HEATR5B, HEATR6, HELZ2, HERC3, HEXA, HEXIM2, HGSNAT, HHAT, HMGCL, HNMT, HOGA1, HOMER3, HOXB13, HOXB8, HOXD1, HPGD, HPS4, HSD17B14, HSD17B4, HSPA12A, HSPA2,
HSPB1, HSPB7, ID2, IDS, IFI27L2, IFI6, IFITM10, IGF2BP1, IGSF22, IGSF3, IKZF4, IL17D, IL1R1, IL2RB, ING4, INPP1, INPP5B, INPP5K, INSR, INSYN1, IP6K2, IP6K3, IQCN, IQSEC2, IRAK4,
IRF4, IRS1, IRS2, ISCU, IST1, ITGA5, ITGB1BP1, ITPKB, JAK1, JARID2, JMY, JUN, KANK2, KANSL1, KAT6B, KATNAL2, KCNA2, KCNAB2, KCNE4, KCNJ13, KCNJ3, KCNS1, KCTD18, KCTD7, KDM3A,
KDM4A, KDM5B, KDM6A, KDM6B, KIAA1614, KIAA1755, KIF13A, KIF1A, KIF26B, KIT, KIZ, KLC4, KLF13, KLF3, KLF7, KLHDC1, KLHDC2, KLHDC8B, KLHL24, KLHL3, KLHL30, KLHL35, KLHL38, KMT2E, KNDC1,
KRABD2, KRT14, KRT9, KRTAP19-1, L1CAM, LAMA2, LARGE1, LARP6, LATS2, LAYN, LCNL1, LCTL, LDHD, LGI3, LGR4, LIMS2, LMOD1, LNP1, LNX1, LONP1, LONRF1, LPAR1, LPIN1, LRCH3, LRRC15,
LRRC39, LRRC7, LRRC75B, LRRN1, LRRN3, LRRN4CL, LRRTM4, LSAMP, LURAP1, LYRM9, MAF, MAGED1, MAGED4, MAMLD1, MAN1B1, MAP1LC3A, MAP1LC3C, MAP3K3, MAPT, MARCHF2, MARCHF8, MARCKS, MARF1, MARK1, MAST4,
MATN2, MATN3, MATN4, MAVS, MBD5, MBTD1, MCC, MCF2L, MDGA2, MDK, MED12L, MED13L, MEF2C, MEGF8, MEGF9, MEIS1, MEIS3, METRNL, MEX3B, MFGE8, MFHAS1, MFSD11, MIA3, MIEF2, MINDY1,
MINDY3, MLIP, MMAA, MMEL1, MMP2, MMP28, MON2, MPP3, MPRIP, MPV17, MPZ, MRPL44, MSX2, MTFR1L, MTHFR, MTMR10, MTSS1, MTSS2, MTURN, MUC20, MVP, MXD4, MXI1, MYADM, MYL9,
MYLIP, MYO10, MYO1D, MYO5A, MYOT, MYRF, N4BP2L1, N4BP2L2, NABP1, NAGLU, NAP1L3, NARS2, NAT16, NATD1, NAV2, NAV3, NBEAL1, NBPF26, NBR1, NCAM2, NCCRP1, NCKAP5, NCOA1, NCOA4, NDNF,
NDRG1, NDRG2, NDST2, NECAB2, NECAP2, NEK3, NEK9, NEO1, NFATC4, NFIL3, NFIX, NIBAN1, NICN1, NIPAL2, NIPSNAP3B, NIT1, NKX6-1, NLK, NOG, NOL4L, NOTCH2NLR, NOTCH3, NPC2, NPHP3, NR2C1,
NR2F2, NR3C1, NR5A2, NREP, NRG2, NRG3, NRXN2, NSG1, NTRK2, NUMA1, NUTM2A, NYNRIN, NYX, OCA2, OGA, OGDHL, OLFML2A, OLFML2B, OPRL1, OPTN, OR1D2, OR1E1, OR2M3, ORAI3, OS9,
OSBPL1A, OSBPL2, OSBPL9, OTUD1, OTX1, P2RX4, P2RX7, PADI2, PAIP2B, PALM, PAQR8, PARP3, PAX3, PBLD, PBXIP1, PCDH10, PCDHB10, PCDHB14, PCDHB16, PCDHGA2, PCDHGB2, PCGF3, PCMTD1, PCMTD2, PCSK2,
PCSK6, PDCD6IP, PDE11A, PDE4DIP, PDE6B, PDK2, PDLIM1, PDZD2, PDZRN3, PEDS1, PERM1, PEX39, PFKFB2, PFKM, PGBD5, PGM2L1, PGM5, PHACTR1, PHF21A, PHF24, PI4KB, PIGU, PIGV, PIK3IP1, PINK1,
PITPNM3, PITX2, PKD1L1, PKDCC, PKIB, PKP1, PLA2G4C, PLD2, PLD3, PLEKHA2, PLEKHA6, PLEKHM3, PLP1, PLSCR3, PLXNB1, PLXNC1, PNKD, PNRC1, PODNL1, POLD4, POLI, PPARA, PPARGC1A, PPFIBP1, PPM1H,
PPM1M, PPM1N, PPP1R21, PPP2R2B, PPP2R5B, PRAME, PRDM7, PRELP, PRG2, PRICKLE1, PRICKLE2, PRKCE, PRKCH, PRKD1, PRKD2, PRKG1, PRKN, PRR16, PRUNE2, PSD2, PSORS1C2, PTEN, PTGDS, PTH1R, PTK2B,
PTPRJ, PTPRM, PTPRS, PTTG1IP, PXMP2, QPRT, RAB26, RAB2B, RAB3B, RAB3D, RAB40B, RAB5B, RABAC1, RAMP1, RAP1GAP, RAPGEF1, RASGEF1C, RASGRP3, RASL12, RBL2, RBM43, RBM5, RBPJL, RBPMS, RCAN2,
RCOR3, RECQL5, RENBP, REPS2, RET, RETREG2, RETREG3, RFLNA, RFTN2, RGN, RGS3, RHOBTB1, RHOBTB3, RIMBP3, RIN2, RING1, RNASEL, RNF103, RNF122, RNF138, RNF144A, RNF150, RNF24, RNPC3, ROBO1,
ROBO2, ROPN1B, RPS6KA2, RRAGB, RRAS, RTL5, RTN2, RTTN, RUNX1, RWDD2A, RXRB, SAMD11, SAP30L, SASH1, SAT2, SATB1, SCD, SCIN, SCPEP1, SCRG1, SCT, SDC4, SDK1, SEC14L1, SEC14L5,
SELENOM, SELENOW, SEMA3C, SEMA4G, SEMA6A, SEMA6C, SEMA6D, SEMA7A, SENP7, SEPHS2, SEPTIN8, SERPINF1, SERPINI1, SESN3, SETDB2, SETMAR, SEZ6L2, SFTPA2, SFTPC, SGCD, SH3PXD2A, SH3PXD2B, SH3YL1, SHC2, SHF,
SIAE, SIAH1, SIDT2, SIRPA, SIRT2, SLC11A2, SLC12A6, SLC16A10, SLC16A2, SLC16A4, SLC23A1, SLC24A1, SLC25A23, SLC25A37, SLC25A48, SLC29A1, SLC29A3, SLC2A10, SLC2A4, SLC35D2, SLC35E2B, SLC38A9, SLC40A1, SLC44A2, SLC46A3,
SLC4A9, SLC5A10, SLC6A1, SLC6A15, SLC6A17, SLC6A8, SLC7A4, SLC7A5, SLC9B1, SLFN5, SLPI, SLTM, SMAD6, SMAD9, SMCO3, SMIM10L2B, SMIM14, SMIM29, SMOX, SNAI2, SNCB, SNX21, SNX29, SNX33, SOCS6,
SOD2, SORCS2, SOX4, SOX6, SPACA9, SPAG4, SPATA22, SPECC1, SPSB3, SRRM3, SSBP3, SSX5, ST6GALNAC2, ST8SIA2, ST8SIA6, STARD10, STAT2, STAT5A, STAT6, STIM1, STK32A, STK4, STON1, STX4, STXBP1,
SUPT7L, SWT1, SYDE2, SYK, SYNE1, SYNE2, SYNPO, SYNPR, SYP, TAC3, TAF4B, TAGLN, TBATA, TBC1D2, TBC1D2B, TBCK, TBKBP1, TBL1X, TBX3, TCEA2, TCEA3, TCN2, TCP11L2, TEAD2, TEAD3,
TECPR2, TFAP2A, TGFBR2, THBS4, THNSL2, THRA, TIMP2, TJP1, TJP2, TK2, TLCD2, TLCD5, TM2D3, TMC4, TMCC2, TMCO4, TMEM117, TMEM120A, TMEM140, TMEM143, TMEM187, TMEM215, TMEM26, TMEM260, TMEM47,
TMEM51, TMEM59, TMEM59L, TMEM63C, TMEM80, TMEM86A, TMEM8B, TMEM94, TMOD1, TMTC1, TNKS, TNNT1, TNS1, TNS3, TOM1, TOX, TP53INP1, TP53INP2, TPCN2, TPPP3, TPRG1L, TRADD, TRAK1, TRAK2, TRIM4,
TRIM63, TRIM67, TRMT9B, TRPC1, TRPM1, TRPV3, TSBP1, TSC22D1, TSGA10, TSNARE1, TSPAN10, TSPAN15, TSPAN31, TSPYL4, TTC28, TTC3, TTPA, TTR, TULP3, TUT7, TXNIP, TYRP1, UACA, UBE2H, UBE3B,
UBFD1, UBR2, UBXN6, UGT2B7, ULK2, UNC5C, USP30, USP35, USP40, USP49, VAMP2, VANGL2, VAT1, VEGFB, VEPH1, VPS39, VPS8, WASL, WBP1, WDFY1, WDR11, WDR19, WDR45, WDTC1, WIPF3,
WNT1, WNT4, XG, XPC, XYLT1, YJEFN3, YPEL1, YPEL2, YPEL3, YPEL5, YTHDF3, ZBTB25, ZBTB4, ZBTB46, ZBTB47, ZC3H6, ZCWPW1, ZDHHC22, ZDHHC3, ZDHHC7, ZEB2, ZER1, ZFAND5, ZFP90, ZFYVE1,
ZKSCAN1, ZKSCAN2, ZKSCAN3, ZKSCAN4, ZKSCAN7, ZMIZ1, ZMYM5, ZMYM6, ZMYND12, ZNF154, ZNF160, ZNF175, ZNF181, ZNF197, ZNF211, ZNF251, ZNF266, ZNF280A, ZNF3, ZNF302, ZNF304, ZNF334, ZNF345, ZNF367, ZNF383,
ZNF394, ZNF397, ZNF425, ZNF429, ZNF439, ZNF44, ZNF462, ZNF467, ZNF469, ZNF491, ZNF516, ZNF517, ZNF528, ZNF536, ZNF548, ZNF554, ZNF558, ZNF585A, ZNF585B, ZNF592, ZNF599, ZNF605, ZNF606, ZNF608, ZNF652,
ZNF671, ZNF688, ZNF713, ZNF740, ZNF75D, ZNF773, ZNF843, ZNF844, ZNF846, ZNF862, ZNF875, ZSCAN18, ZSCAN2, ZSCAN21, ZSCAN26, ZSCAN30, ZSWIM6, ZXDA

Down-regulated or lower (1160):
NACC1, CHEK2, BRCA1, CCNF, PTRH2, COQ2, RAB33B, GMPPB, EMC6, DNMT1, UBE2C, POLR3K, POLA1, XRCC2, MSH6, CEP85, ALDH16A1, PAQR4, TUBA1B, NECTIN1, CACHD1, CHL1, EXTL1, EIF3B, ACTN1,
ADO, CTU2, LMNB1, PUSL1, TMEM164, SNRPA, FANCA, SLC7A6, EFNA5, SEC14L3, ZNF365, SRRT, PA2G4, SLC39A8, CPNE1, NCOA3, MMP12, MCM4, STK17B, SAMD4A, CCDC15, RADX, SACK1D, TRIP13, PREX1,
IFRD2, CLDN11, SLC16A6, CENPK, ENO1, CDK5R1, CYTH3, CTPS1, CHAF1A, ERCC6L, DNAJB1, TTF2, PDE10A, E2F7, RNF125, MCAM, GLI2, IPO4, BID, GGCT, TUBB3, ABCF2, TCP1, HASPIN, PPIL1,
GEMIN7, FAM167A, SRPK1, NME1, UHRF1, CAMK4, GOLGA7B, STK39, MMP8, ZWILCH, SOX8, SNTB1, RAVER1, WARS1, SRSF7, RRM2, NCLN, KIFC1, CENPI, SEPTIN6, TIMM50, POLD1, BAALC, THOC3, FXYD5,
NRROS, CENPA, JPT1, GLYR1, PPRC1, ETS2, CEP128, NCAPG, RPS6KA5, DHRS13, CDK2, CSE1L, SPRED1, WFDC1, KIF2C, FZD5, EGR1, DAB2IP, ARHGEF39, RRP9, GART, SLCO4A1, RNPS1, AEN, KIF20A,
E2F1, NPTX2, RAD51, HSPD1, AURKB, SH3TC2, G3BP1, TOP2A, POLR1G, WDR5, TSR1, CENPW, HNRNPAB, CSRP1, IARS1, YRDC, RAD23A, SHC1, RGMB, TSPAN14, RIPOR2, ORC6, CBR3, NUSAP1, RLBP1,
UBASH3B, PRNP, SLC25A10, METTL13, PSMG1, FCGR2A, SCFD2, CYGB, ZNF107, PLEKHF1, TIAM1, TAF4, NHSL1, DTX3L, CDCA8, BIRC5, GPR3, DHDDS, DTL, FAM107B, PACSIN2, SNRNP25, C11orf24, LONRF2, SCAF4,
HAUS8, CEBPB, EGR3, RTL10, RBM38, PALS2, QSOX2, SRSF4, RAPGEF4, MLXIPL, CENPU, TIMM21, GINS2, MTBP, PRR11, ARPC5L, CYB5B, EEF2K, HSP90AB1, TIPIN, LAMA4, CDCA7L, PLA1A, C1QBP, PPM1G,
RAI1, MAP6D1, GNG12, CDC20, ESPL1, CPAP, ATM, CENPE, HHEX, MYBL1, PSMG3, GJB1, TSPAN7, CHRAC1, PLEKHJ1, POLA2, ZNF689, TTL, DBF4, KHK, RPL39L, ADSL, GSTO1, LDLR, ST8SIA1,
CDKN2D, INPP5F, AKR1A1, STAMBPL1, RNF182, GRK6, LDLRAD3, MAP2K3, FIP1L1, FAXC, NQO1, PNPT1, FANCD2, SDC3, NUP188, NPAT, ITGA3, PRKCD, NOM1, COL15A1, KIF20B, HARS1, TEAD4, SRMS, DHRS3,
TUBB, EPHB4, TRIM28, PIK3AP1, PPP5C, COTL1, CCDC134, SPRED2, ATAD2, RRM1, WEE1, FIRRM, ASPNAT, FANCI, AGO2, CHST2, MYC, MILR1, WIPF1, GLDC, SLC7A1, SCML4, MOCOS, HAUS3, UCK2,
OTUD3, DSCC1, CENPM, PXDN, CDC45, CCNA2, PLEKHO2, EPHA3, ADAMTS9, TOE1, TFDP1, SGO2, KCNN4, PDE3B, RFC2, LOXL4, ARHGAP19, AARS1, SYNPO2L, CTSC, RFLNB, PFKP, PSMC3IP, HEY1, RRP1B,
KPNA2, NIBAN2, RFC5, URB2, POLD2, PHGDH, CCT2, TUBA8, SPINDOC, C19orf47, IPO5, EHD3, MCMBP, PGAM5, FAM110A, UTP4, RIOX1, ARHGAP18, SV2A, B4GALT1, SKA3, HMBS, CHST6, SPRY2, TENT4A,
E2F2, RAD54L, PLCB4, MCM5, CKAP2, ARHGDIA, KNSTRN, TGM2, ITGB3BP, SLC36A1, CEP72, AIMP2, BYSL, USP1, POP7, DUT, MICB, AK2, DAXX, MSN, FOXK2, SF3A3, EME1, LSM4, BRI3BP,
PUM3, UTP20, CENPX, MCM3, ITGA9, HSPA1B, VARS1, GAL3ST4, ZNF697, GPATCH4, LONP1, WDR62, PRKDC, IPO9, ARHGAP29, DROSHA, GMPR, LPL, SLC2A1, CDC6, EFR3B, PDE7A, IFI16, NFATC3, SNX9,
NUP210, NPM3, SPC25, SLC20A1, RACGAP1, TACC3, ZNF787, ERVK3-1, AKT1, SLC27A3, SPATS1, TTI1, NCAM1, ZNF598, PHF19, HTR7, MAST2, XPO5, ITGB3, DTYMK, TCOF1, SLC16A12, STK32B, SAMD1, CIMIP2C,
AFAP1, GAD1, MKI67, TYMS, NDC1, FOSL1, HAUS7, ARHGEF2, NUDT1, KIF11, ZNF503, CCNE2, ABTB2, SLC30A1, MNS1, TFAP2C, ZNF114, POLD3, NDC80, KNL1, FBXO5, KIRREL1, ITGA4, ZC3HAV1, SPRY1,
TENT5B, NRCAM, SNRPB, SLC16A3, MTHFD2, MERTK, EMP3, TRAF3IP2, ALDH1A3, TPD52, NSD2, CASP2, NEIL3, GINS4, CDCA3, RUNX3, LMNB2, AVPI1, ITIH6, FAM78B, CLSTN1, EIF4G1, DIAPH3, SAPCD2, HIRIP3,
RAN, CCDC137, FCMR, ADCY8, PLK1, PDXP, H2AX, HNRNPF, S1PR3, CDC25A, NETO2, UCN2, FREM1, TM4SF1, KBTBD8, IQGAP3, NEURL1B, SAAL1, ANKRD33B, TRIB1, GALP, SNRPB2, POLE2, THOP1, BUD23,
SHROOM2, CYTL1, CLPB, ARHGAP11A, GMNN, RBM14-RBM4, PSMD14, LOXL3, POLR1D, ZNF703, TPST1, CX3CL1, FOS, MCM6, NUP62, SRSF2, LMO7, HOXB2, PXK, PLAGL2, LETM1, SPAG5, RNASEH2A, RAD18, ELOVL2,
TPP2, INTS7, SRSF1, CPNE2, MAK16, MGLL, LOC102724023, DCTPP1, CACYBP, DNAJA3, THBS2, FAM111B, RAB15, TONSL, REEP4, PATL1, ETV1, STIL, FAT2, PINX1, LBR, QPCT, TRAF3, LIN9, PGP,
TNFRSF1B, SMYD4, UQCC2, TICRR, PIM3, DLX1, DDX27, HOMER1, SLC2A3, ACTN4, DCAF15, KLF10, SDC1, WDR76, KMT5A, MIS18A, ZNF367, CCDC77, SHISAL1, ACOT7, RNF168, RGS2, AGPAT5, GPT2, RFT1,
SH2B3, NCAPD2, UNG, TNNC1, TPX2, DHX33, ANAPC1, IER2, GLRX3, CEP55, MAD2L1, NOP2, PRPF4, PDZD2, DPYSL3, LDHA, SLC26A2, HCFC1, FGF13, EMC9, DAAM2, KLF16, BOP1, NR4A1, DOCK5,
ATOH8, SNX10, DDIAS, COASY, TMEM163, PRPS1L1, CNIH3, IL27RA, CHERP, EIF5AL1, DLX2, RBM15, NKRF, TPD52L1, SYNJ2, RCHY1, BRIX1, FAAP24, ATAD3A, BUB1B, UBAP1L, MMP1, PLSCR1, CLCN5, ACYP1,
DDX39A, RMI2, HOOK2, NUP85, ASF1B, TMPO, DRAP1, RND3, CSF2RA, SPATA13, CIP2A, SPDL1, SLC25A19, CCT5, PRMT1, ID1, TOP3A, KRT18, COA4, PI4K2B, ABRACL, CEACAM1, FASTKD4, DHODH, SMC4,
PRC1, HELLS, MPV17L2, TES, STK10, CENPN, EBNA1BP2, RRP7A, KIF18A, CKS1B, HMMR, USP18, NOP58, MRPL21, YBX3, ALG3, TIMM8A, POLR3E, GSTCD, LRR1, SPC24, CCNB1, SCLT1, SGO1, DSN1,
H2AZ1, ZGRF1, MAP3K9, C11orf96, PKM, ADGRG6, CD81, SNX24, DNA2, APOC2, CLSPN, HDAC4, TIMELESS, GRWD1, CHTF18, HOXB6, INCENP, CENPH, MMS22L, MCM7, POLR2D, IMP4, TTLL12, CEP135, SH2D5,
DNLZ, KIF22, PRIM1, PRMT5, TTC13, PBK, DEPDC1, NFKBIE, NCAPD3, TNFRSF19, DDX56, AURKA, PHLPP2, GALE, THAP10, CLMN, EIF4A1, NT5DC2, DHTKD1, SEH1L, ANAPC7, SDF2L1, ELOVL6, GINS1, CORIN,
DIAPH1, PUS7, PARVB, NEDD9, GNL3, RCCD1, PSRC1, R3HDM1, LAMA1, SF3A1, SPAG1, CCDC141, CCDC150, SAFB, TROAP, LARS1, TEX15, SPRY4, ITPRIPL1, RFWD3, NPPC, TBC1D4, WLS, IQCJ-SCHIP1, CCND1,
SLC25A15, NOP16, SLC4A7, TAF7L, STK17A, TOPBP1, ARHGEF11, SMC1A, FARSB, CAMK1, ANLN, CKAP2L, SHMT1, NOLC1, CDC7, CBX2, TXLNA, CDCA7, MAFF, MTF2, SLC43A3, MTERF3, BIN3, MAT2A, ADAMTS1,
RGS19, KLHL23, NR4A3, SENP3, CDCA2, TTK, RUVBL1, ANGPT2, SEPTIN11, CHDH, N4BP3, IRF1, PDCD11, BCL2L12, GEMIN4, KIF26A, NFATC2, GPAT3, RANGAP1, TRA2B, SYTL5, MRTO4, MACROH2A1, TUBB4B, EXOSC2,
ANKS1A, MRTFB, RNF145, DYNC2I2, GTPBP3, PI15, SLC5A6, DHFR, TUBGCP3, DHX15, CHAF1B, EMILIN2, PTTG1, MAFG, RRS1, RIPK4, EXOSC8, PIMREG, MYO19, PFN1, IFNAR2, AFAP1L1, MRPS6, CHEK1, FDPS,
NOC2L, TMX4, ADAT1, MTHFD1L, C1orf174, TUBA1C, SLC19A1, GPRC5A, CEP78, BUB1, PRPF19, PAICS, HNRNPA2B1, C9orf40, HDGF, FXYD3, CMSS1, GCH1, MTFP1, CENPO, C10orf90, RELT, TCERG1, PWP2, KIF23,
SASS6, PPAN-P2RY11, EIF4EBP1, NCAPH2, CMTM7, PARP2, DUSP4, ESCO2, UPP1, RTKN2, PNN, NUP58, CDKN3, INSYN2B, PTBP1, SLC39A14, CKS2, NUDC, PFAS, HEXIM1, GNAZ, PIF1, GTSE1, OPRD1, ADGRE5,
NT5E, ASB9, ADRM1, RADIL, TIMP3, NPR2, FRMD5, NPR1, DHX37, PDE12, NEMP1, NOP14, FAM216A, FOXM1, SNAI1, IER3, MCM8, DSG2, SLC25A5, DPAGT1, TWNK, CGN, UBALD2, PLK4, KIF18B,
ST3GAL6, KATNB1, LRP5, S100B, HROB, RASA3, TRPV4, RCC1, FIGNL1, RCAN1, ARMC6, PDGFA, CCDC86, HNRNPL, SPATS2L, TCF19, NUP155, NSMCE4A, SLC25A33, PTGR3, CNTRL, NOP56, SEPTIN4, FRMD4A, PPP1R35,
MRPL52, PGF, BRCA2, CMIP, BORA, ETV5, MT2A, PDXK, FHOD1, PRELID1, FAH, BCL7A, CHRNA5, AHR, CTDSPL, BTN2A2, TCHP, RFC3, GLB1L2, PLK3, MMP16, RRP12, APOLD1, HYOU1, TRIM65,
MICA, LRIG1, SLC1A4, ATF5, RNF128, SMARCA4, PARP9, FKBP4, CSPG4, NCAPG2, FABP7, BLM, ZNF267, PVR, RDH11, MINAR1, WWC1, POLK, ZDHHC23, SERTAD4, ZC3H13, DHCR7, GDF15, TUBG1, LRRC59,
LCP2, ZNF850, CDC25C, U2AF1, TUBB2A, MCM10, PPIF, UBE2T, UBAP2L, MICOS10-NBL1, STOML2, POLR1B, NCAPH, PRPF38B, CSTF2, ACLY, HEATR1, RBM28, TRIM47, HMGB2, TAFA5, EPHA2, DEPDC1B, USP32, IER5L,
ERLIN1, TAF5, BHLHE40, METTL1, FAM20C, HJURP, TK1, POU3F2, HUNK, SLC19A3, BCL2, NRGN, TMEM229B, CHORDC1, REXO5, PRR7, MBNL3, ADGRB2, CCDC18, WDHD1, POC1A, SNRPA1, CHURC1-FNTB, ADRA2A, IL24,
RNF157, NR2C2AP, NCK2, FEN1, DONSON, TUBGCP4, LEF1, ATAD5, KIF24, TEDC1, SERPINE2, ZWINT, DLGAP5, MIS18BP1, PSEN2, KIF14, CDCA5, UTP14A, COLGALT1, PCLAF, PTPRF, WDR3, BMP8B, SSH1, DUSP6,
LRATD2, WDR4, TFCP2L1, AGMO, CDT1, HMGA2, PKMYT1, FASN, CHAMP1, ZC3H18, DNAJC9, MYBL2, PPIH, PCNA, TRAP1, NLE1, KIF15, PARPBP, VRK1, SHISA2, DCLRE1B, BRIP1, SKI, RAP1GAP2, NOL6,
PLAT, ICAM1, SH3TC1, PYCR3, PHLDA3, SIGMAR1, SFPQ, PLPP4, MELK, RECQL4, APBB1, CD70, PPARGC1B, SNRNP40, ZPR1, CHD1L, PHLDA2, WDR77, NUP205, DNAJB11, SUV39H1, LPXN, EZH2, BAMBI, NUP160,
PTPRZ1, ZNF714, IRAK1, FANCB, ILF3, LTV1, FKBP5, CENPF, ERFE, RAB17, PDGFD, TLCD3A, MTA2, HNRNPU, PXMP2, TLCD1, MASTL, TOMM40, FUBP1, CD200, UBE2S, TUBB6, CDK1, ETV4, CDKN2C,
NEDD4L, RPS6KA1, FBXO43, SLC1A5, GPRIN1, KDR, DOCK9, BTN3A2, MYBBP1A, WWTR1, CDCA4, DUSP14, MARS1, FANCE, AARS2, MTHFD1, RBBP8, IGF2BP2, JPT2, NOCT, CENPV, POLE, F2R, GTPBP4, RANBP1,
RAD51AP1, GAPDHS, RAD54B, KNTC1, SSRP1, LRP8, GPX1, NASP, CGREF1, ECT2, CHCHD4, LYAR, AUNIP, RBPMS2, ICMT, BARD1, TLNRD1, TGIF1, DKC1, ASPM, RCC2, HMGA1, SHCBP1, DUSP5, CCNB2,
RFC4, NOB1, RGS1, NUF2, EXO1, PAK1IP1, DFFA, CTXND1, NUP35, IER5

Study: GSE213588
